Organism: Homo sapiens
Source: BioGRID ORCS
Library: CRISPRn Targeted Library (Elledge, 2018) (CRISPRn, knockout, Cas9)
Format: Pool, positive selection
Genes scored: 497
Analysis: MaGeCK
Hit criterion: Score.4 (FDR) < 0.05
Study: Liao S (2018), PMID 30135075

Hits (11):
- SMAD4 (SMAD family member 4): Rank 1
- PRKAR1A (protein kinase cAMP-dependent type I regulatory subunit alpha): Rank 2
- TRIP12 (thyroid hormone receptor interactor 12): Rank 3
- ARID2 (AT-rich interaction domain 2): Rank 4
- AMBRA1 (autophagy and beclin 1 regulator 1): Rank 5
- TGFBR2 (transforming growth factor beta receptor 2): Rank 6
- FBXW7 (F-box and WD repeat domain containing 7): Rank 7
- NF1 (neurofibromin 1): Rank 8
- KEAP1 (kelch like ECH associated protein 1): Rank 9
- RB1 (RB transcriptional corepressor 1): Rank 10
- ARID1A (AT-rich interaction domain 1A): Rank 11

Screen: Increased drug resistance in 10-15, JQ1 200 nM
Phenotypic readout: cell proliferation|Authors use a targeted tumor suppressor gene (TSG) library in a NUT midline carcinoma cell line to determine which alterations could substitute for BRD4-NUT signaling using a chemical inhibitor of BRD4: JQ1
Cells: 10-15 (NMC-G1 cell)
Setup: Drug Exposure, 17 Days, JQ1 200 nM
Phenotype: response to chemicals
